Organism: Homo sapiens
Source: Harmonizome dataset LINCS L1000 CMAP Signatures of Differentially Expressed Genes for Small Molecules
Set type: small molecule perturbation
Association: gene-small molecule associations by differential expression of gene following small molecule perturbation
Measurement: gene expression by L1000 assay

Increased expression (51):
1060P11.3 ABCG1 ARMCX1 ARMCX2 BIRC3 BTG2 CCN2 CD9 CEP57 CES1 CHRDL1 CRABP2 CUEDC1 CXCL10 DCLK1 DDIT4 DDR1 EGFR FIS1 FN1 GADD45A GALNT6 H2AC6 H2BC5 H3C10
HBP1 IER3 ITGA3 KLF6 LGALS8 MEST MINDY1 MTSS1 MX1 NEB NFATC3 NFKBIA ORC1 PSMD2 PTGS1 PYCARD RGS2 SLC2A1 STK26 THBS1 TNFSF10 TPP1 TRIM22 TSPAN1 TXNIP
YBX3

Decreased expression (40):
CDC42, CEBPA, DIO2, DNAJA1, DNAJC12, DYNLL1, EXO1, FERMT2, GCH1, GRWD1, HOXC6, HSPA8, IDI1, JMJD6, LAMB1, LAPTM4B, LSM6, LTBP1, MAGEA3, MBD2, MMP3, MPO, MXRA7, MYH10, NR2F1,
PKIG, RAB15, RCN1, RNF167, SEMA5A, SET, SFPQ, SLC20A1, SLC39A8, SLC75A1, SRSF2, STX1A, UGDH, WASHC4, ZMIZ1

Set: BRD-K82823804_-666_MCF7_6.0_h_10.0_um
